Gene list: Genes Up-Regulated In Foxp1-induced Expression In Mouse Striatal Cells GSE31560
Species: Homo sapiens
Database: Enrichr library HDSigDB Human 2021
Study: GSE31560
Set type: gene signatures collected for Huntington's disease research
Resource: https://www.hdinhd.org/

Genes (61):
- OASL (2'-5'-oligoadenylate synthetase like)
- MDM2 (MDM2 proto-oncogene)
- CDKN1A (cyclin dependent kinase inhibitor 1A)
- PITX2 (paired like homeodomain 2)
- GADD45G (growth arrest and DNA damage inducible gamma)
- VGF (VGF nerve growth factor inducible)
- TMC7 (transmembrane channel like 7)
- FOS (Fos proto-oncogene, AP-1 transcription factor subunit)
- DDIT3 (DNA damage inducible transcript 3)
- CD80 (CD80 molecule)
- NPPB (natriuretic peptide B)
- TNFAIP3 (TNF alpha induced protein 3)
- NGFR (nerve growth factor receptor)
- FOSB (FosB proto-oncogene, AP-1 transcription factor subunit)
- SLC6A19 (solute carrier family 6 member 19)
- GRHL2 (grainyhead like transcription factor 2)
- CCL5 (C-C motif chemokine ligand 5)
- APC (APC regulator of Wnt signaling pathway)
- ESPN (espin)
- SLC25A25 (solute carrier family 25 member 25)
- CHAC1 (ChaC glutathione specific gamma-glutamylcyclotransferase 1)
- GADD45A (growth arrest and DNA damage inducible alpha)
- PDE4DIP (phosphodiesterase 4D interacting protein)
- IL24 (interleukin 24)
- AK8 (adenylate kinase 8)
- RBM15 (RNA binding motif protein 15)
- RGCC (regulator of cell cycle)
- CSRNP1 (cysteine and serine rich nuclear protein 1)
- ZFP37 (ZFP37 zinc finger protein)
- TRAF1 (TNF receptor associated factor 1)
- STMN4 (stathmin 4)
- CDKN1C (cyclin dependent kinase inhibitor 1C)
- IL23A (interleukin 23 subunit alpha)
- APONP (apolipoprotein N, pseudogene)
- PMAIP1 (phorbol-12-myristate-13-acetate-induced protein 1)
- ACTB (actin beta)
- FOXP1 (forkhead box P1)
- ACER2 (alkaline ceramidase 2)
- FAM180A (family with sequence similarity 180 member A)
- TP53INP1 (tumor protein p53 inducible nuclear protein 1)
- HEY2 (hes related family bHLH transcription factor with YRPW motif 2)
- TXNIP (thioredoxin interacting protein)
- IL11 (interleukin 11)
- NEUROD1 (neuronal differentiation 1)
- PGGT1B (protein geranylgeranyltransferase type I subunit beta)
- NGF (nerve growth factor)
- OXCT2 (3-oxoacid CoA-transferase 2)
- LCN2 (lipocalin 2)
- ZSWIM4 (zinc finger SWIM-type containing 4)
- TRIB3 (tribbles pseudokinase 3)
- HPX (hemopexin)
- SERPINB9 (serpin family B member 9)
- GDF15 (growth differentiation factor 15)
- PTPN14 (protein tyrosine phosphatase non-receptor type 14)
- P2RX7 (purinergic receptor P2X 7)
- TDRP (testis development related protein)
- DNAI4 (dynein axonemal intermediate chain 4)
- ARHGEF4 (Rho guanine nucleotide exchange factor 4)
- SVOP (SV2 related protein)
- ATF3 (activating transcription factor 3)
- INHBB (inhibin subunit beta B)
